Organism: Homo sapiens
Source: Enrichr library LINCS L1000 Chem Pert
Set type: genes differentially expressed after treatment with a drug or compound
Resource: https://clue.io/

Up-regulated or higher (91):
ESR1, TM4SF1, GPNMB, CCNG2, DRAM1, CD36, CD9, DEPP1, TFAP2B, TPP1, SMAD3, FHL2, SCGB1D2, CTSA, LXN, TRIM2, SPINK2, SLC1A1, CD200, HBP1, VCAN, SCGB2A2, TACSTD2, CD55, ERBB3,
SRPX, AQP3, NRIP1, SERPINB6, SQSTM1, RAI2, SH3YL1, PAPSS2, DDB2, GNB5, KRT18, OSBPL10, CD24, STON1, DDIT4, GATA3, NAV2, TGM2, TFPI, ATP9A, QPCT, RGS5, ST3GAL5, MTA1, HEY2,
NT5E, DDAH1, GNS, SRGN, MTCL1, MTUS1, RAP1GAP, LOC100505650, RGL2, SPOCK1, FOXO4, GOLGA8A, DSP, GRN, MYO6, ITGB5, FBP1, BNIP3L, SRRM2, LDOC1, ZNF589, RRP12, MMP7, FOXO3, MYC,
IGFBP7, TBC1D9, NID1, HLA-DPA1, NFIB, ZFP36L2, UGDH, THBS2, LY6E, EPS8, TXNIP, ELAPOR1, CYFIP2, SLC39A6, SCCPDH, FILIP1L

Down-regulated or lower (95):
RCAN2, RBM3, IMPA1, SEPTIN2, AIMP1, NAT1, CDKN3, MYBL1, COL6A2, PITX1, CD58, CHORDC1, LMO4, AMPD3, PRDX2, GPX2, SST, TRIB2, TPSAB1, CHI3L1, FABP5, MUC4, POP4, GNB1, HOXC10,
ARF4, ID1, PLA2G2A, TRA2B, MAPKAPK5, CA2, GPM6B, ADH1C, HMGCS2, AOC1, SDC2, S100A8, FOXG1, ENO1, HIGD1A, CHL1, CHRNA9, CDK1, MAGED1, EPHA3, CCDC86, CCT2, BAG2, ADH5, FOXF1,
FCER1A, JAM3, AKR1B10, SLC26A3, IGHM, PCSK1, GTF2A2, FABP7, UBE2N, MRPS10, ODC1, TMX2, EIF2S1, SLC4A4, EIF1AX, TSPYL5, NEB, NIBAN1, LTF, NFE2L2, RCAN1, F3, AUTS2, SRSF3, C3,
CA12, C6orf62, SERPINA1, VAMP3, TPD52, KIT, GAL, GGH, ALDH3A1, SOCS2, CDC20, PCK1, PGK1, RGCC, BZW1, ITM2A, SNRPA1, TAGLN2, UBE3A, EIF5

Gene set: LJP007 MCF7 24H-GDC-0068-10
